# CRCGN015_HEPG2_48H:M03

Organism: Homo sapiens
Source: Harmonizome dataset Carcinogenome Chemical Perturbation Carcinogenicity Signatures
Set type: small molecule perturbation
Association: gene-small molecule perturbation associations by differential expression of gene following small molecule perturbation
Measurement: gene expression by L1000 assay

nitromethane 11.09 um perturbation at 48 h in HEPG2 (Carcinogenome)

Increased expression (5):
- UBR7 (ubiquitin protein ligase E3 component n-recognin 7)
- SLC27A3 (solute carrier family 27 member 3)
- CARMIL1 (capping protein regulator and myosin 1 linker 1)
- NOTCH1 (notch receptor 1)
- TLCD3A (TLC domain containing 3A)

Decreased expression (4):
- PYGL (glycogen phosphorylase L)
- FBXL12 (F-box and leucine rich repeat protein 12)
- PDZD2 (PDZ domain containing 2)
- SPAG7 (sperm associated antigen 7)
